# CPC008 A375 24H-ncgc00188488-01-10.0

Organism: Homo sapiens
Source: Enrichr library LINCS L1000 Chem Pert
Set type: genes differentially expressed after treatment with a drug or compound
Resource: https://clue.io/

Up-regulated or higher (64):
- ADAP1 (ArfGAP with dual PH domains 1)
- ADD3 (adducin 3)
- ADRA1A (adrenoceptor alpha 1A)
- AHNAK (AHNAK nucleoprotein)
- ALPG (alkaline phosphatase, germ cell)
- APEH (acylaminoacyl-peptide hydrolase)
- ARHGAP28 (Rho GTPase activating protein 28)
- ARHGAP35 (Rho GTPase activating protein 35)
- ART3 (ADP-ribosyltransferase 3 (inactive))
- ASMTL (acetylserotonin O-methyltransferase like)
- ATP2C1 (ATPase secretory pathway Ca2+ transporting 1)
- BBS4 (Bardet-Biedl syndrome 4)
- BNIP3 (BCL2 interacting protein 3)
- C1orf56 (chromosome 1 open reading frame 56)
- CACNG4 (calcium voltage-gated channel auxiliary subunit gamma 4)
- CACNG5 (calcium voltage-gated channel auxiliary subunit gamma 5)
- CASP6 (caspase 6)
- CD40 (CD40 molecule)
- CD68 (CD68 molecule)
- CD86 (CD86 molecule)
- CD8B (CD8 subunit beta)
- CEP104 (centrosomal protein 104)
- CLCNKB (chloride voltage-gated channel Kb)
- COIL (coilin)
- COL19A1 (collagen type XIX alpha 1 chain)
- COX7C (cytochrome c oxidase subunit 7C)
- CPA1 (carboxypeptidase A1)
- CPA2 (carboxypeptidase A2)
- CYP2E1 (cytochrome P450 family 2 subfamily E member 1)
- DHX38 (DEAH-box helicase 38)
- DIPK2B (divergent protein kinase domain 2B)
- DR1 (down-regulator of transcription 1)
- EZR (ezrin)
- FGA (fibrinogen alpha chain)
- FN1 (fibronectin 1)
- FOXG1 (forkhead box G1)
- GAS2 (growth arrest specific 2)
- HOXA11 (homeobox A11)
- HRH1 (histamine receptor H1)
- IGHM (immunoglobulin heavy constant mu)
- IGLV6-57 (immunoglobulin lambda variable 6-57)
- IL16 (interleukin 16)
- IL1RN (interleukin 1 receptor antagonist)
- INPP5B (inositol polyphosphate-5-phosphatase B)
- KIF18B (kinesin family member 18B)
- MAP7D1 (MAP7 domain containing 1)
- MSX1 (msh homeobox 1)
- NOS2 (nitric oxide synthase 2)
- NRIP3 (nuclear receptor interacting protein 3)
- PAPPA2 (pappalysin 2)
- PATJ (PATJ crumbs cell polarity complex component)
- PDS5A (PDS5 cohesin associated factor A)
- PKIG (cAMP-dependent protein kinase inhibitor gamma)
- POU3F2 (POU class 3 homeobox 2)
- PPP6R1 (protein phosphatase 6 regulatory subunit 1)
- RAD50 (RAD50 double strand break repair protein)
- RSU1 (Ras suppressor protein 1)
- SERPINA6 (serpin family A member 6)
- SNHG20 (small nucleolar RNA host gene 20)
- SPICE1 (spindle and centriole associated protein 1)
- TAF1A (TATA-box binding protein associated factor, RNA polymerase I subunit A)
- TSR3 (TSR3 ribosome maturation factor)
- ULK2 (unc-51 like autophagy activating kinase 2)
- ZFAND5 (zinc finger AN1-type containing 5)

Down-regulated or lower (95):
DCPS, RRP12, DUSP4, DEPDC5, ACOX1, EXTL1, EHMT1, GATA3, KBTBD2, ALOX5AP, NALF2, TRAM2, CCND3, CYLD, MTCL1, CDY1, CASP2, INPP1, CRYGC, DCAF8, FAM184A, EXT2, FZR1, ABCC5, FYN,
ARHGAP25, GYPA, MAPKAPK5, OPLAH, H4C4, BACE2, ECEL1, CRYGB, STMN1, KHDC4, CCDC33, ADAM3A, SMARCA4, SMIM7, BHLHE40, PSME3IP1, LIN7A, HMGCR, GTSE1, ITCH, TFDP1, DNASE2, DEDD, ACAT2, APOE,
NSUN6, COPS8, RRN3, ABR, GPR176, CRYGA, HMGCS1, DCP1A, CDC42EP4, NFE2L2, UBE2J1, NUP188, COL4A3, MELK, PIN1, ATP2B1, PGRMC1, AANAT, CCL5, COASY, CISD1, ALOXE3, GRN, ITGB3BP, LSR,
CLSTN1, CCL18, ADM, C2CD2, CHD8, GDF10, ARMH3, DYRK1B, POLE2, HFE, CCDC40, SOCS2, CCHCR1, RAB4A, OXA1L, FAM215A, PYGL, MVB12B, E2F2, FEZ2
